AB-21-CI37_1uM
Homo sapiens, Harmonizome dataset NIBR DRUG-seq U2OS MoA Box Gene Expression Profiles

Dose=1uM, Deferoxamine (Novartis, 2973)

Link: https://pubchem.ncbi.nlm.nih.gov/compound/2973
Set type: drug perturbation
Association: gene-drug perturbation associations by differential expression of gene following drug perturbation
Measurement: gene expression by RNA-seq

Increased expression (2):
- HSPB6 (heat shock protein family B (small) member 6)
- GKN1 (gastrokine 1)
